# 1,4-chrysenequinone-7139

Organism: Homo sapiens
Source: Harmonizome dataset CMAP Signatures of Differentially Expressed Genes for Small Molecules
Set type: small molecule perturbation
Association: gene-small molecule associations by differential expression of gene following small molecule perturbation
Measurement: gene expression by microarray

Increased expression (100):
DDIT3 FOS IER5 UROD ATF7IP2 H3C8 DDIT4 PPP1R3C WIZ CRYAB MYLIP OSR2 CLU SGK1 FZD7 GADD45B RHOB SLC3A2 PPP1R15A ADM KRT6A SERPINH1 MAFF CCN2 DUSP10
SLC5A2 HSPA4L HSPB1 ZNF473 CXCL3 DNAJB4 HERPUD1 HSPA4 PELI1 DLX2 CSRP2 HBEGF JUN TSPYL2 RGCC DUSP1 ARC EGR1 LGSN NXF1 TRIM26 DNAJB1 HSPA6 GADD45A CLK1
EIF5 HMOX1 MRPL18 SMAD7 SCGB2A2 DUSP2 ZMYM5 KRT6B ARG2 FGFR1 CLCN6 ZFP36 F11R DNAJB9 TENT5C NR4A2 KCNJ2 ATF3 TENT5A SNAPC1 MICB SLC7A11 C21orf91 TESPA1 RND1
PLAUR INSIG1 HOPX WIPI2 FOSB CDKN1A EFNA5 TUFT1 MMP10 USPL1 ISL1 HSPA1A HSPA2 HSPB8 GEM TNFSF9 BAMBI PMAIP1 AKAP17A BAG3 MMP1 HSPA1L CHAC1 HSPH1 SMC4

Decreased expression (98):
- DIXDC1 (DIX domain containing 1)
- HMGA2 (high mobility group AT-hook 2)
- EDIL3 (EGF like and discoidin domains 3)
- WDR37 (WD repeat domain 37)
- MGC12488
- TMA16 (translation machinery associated 16 homolog)
- CASP8AP2 (caspase 8 associated protein 2)
- TMEM268 (transmembrane protein 268)
- MNT (MAX network transcriptional repressor)
- TULP4 (TUB like protein 4)
- INPP5E (inositol polyphosphate-5-phosphatase E)
- CLK2 (CDC like kinase 2)
- TYW2 (tRNA wybutosine-synthesizing protein 2)
- SLC25A28 (solute carrier family 25 member 28)
- SPRY1 (sprouty RTK signaling antagonist 1)
- EXOC2 (exocyst complex component 2)
- GRAMD1B (GRAM domain containing 1B)
- UBL4A (ubiquitin like 4A)
- BAP1 (BRCA1 associated deubiquitinase 1)
- CHMP7 (charged multivesicular body protein 7)
- USP5 (ubiquitin specific peptidase 5)
- CASD1 (CAS1 domain sialic acid O acetyltransferase 1)
- TRAF5 (TNF receptor associated factor 5)
- FBXO5 (F-box protein 5)
- FOXA1 (forkhead box A1)
- CTDSP1 (CTD small phosphatase 1)
- EML4 (EMAP like 4)
- PAXIP1 (PAX interacting protein 1)
- LPAR6 (lysophosphatidic acid receptor 6)
- SUZ12P1 (SUZ12 pseudogene 1)
- KCTD20 (potassium channel tetramerization domain containing 20)
- RP2 (RP2 activator of ARL3 GTPase)
- SCML2 (Scm polycomb group protein like 2)
- ITPKB (inositol-trisphosphate 3-kinase B)
- PLEKHJ1 (pleckstrin homology domain containing J1)
- CEP97 (centrosomal protein 97)
- RLIG1 (RNA 5'-phosphate and 3'-OH ligase 1)
- ACTR8 (actin related protein 8)
- NUDT6 (nudix hydrolase 6)
- ZBED8 (zinc finger BED-type containing 8)
- PAGR1 (PAXIP1 associated glutamate rich protein 1)
- PCSK7 (proprotein convertase subtilisin/kexin type 7)
- GMPPA (GDP-mannose pyrophosphorylase A)
- IFIT2 (interferon induced protein with tetratricopeptide repeats 2)
- CAPRIN2 (caprin family member 2)
- TRIM13 (tripartite motif containing 13)
- LRIG2 (leucine rich repeats and immunoglobulin like domains 2)
- STK25 (serine/threonine kinase 25)
- DDHD2 (DDHD domain containing 2)
- KIF16B (kinesin family member 16B)
- MFSD12 (major facilitator superfamily domain containing 12)
- RNF44 (ring finger protein 44)
- URB2 (URB2 ribosome biogenesis homolog)
- NACC2 (NACC family member 2)
- ZC3H4 (zinc finger CCCH-type containing 4)
- LZTS3 (leucine zipper tumor suppressor family member 3)
- VANGL1 (VANGL planar cell polarity protein 1)
- NINL (ninein like)
- CCDC69 (coiled-coil domain containing 69)
- CHST2 (carbohydrate sulfotransferase 2)
- OSGEPL1 (O-sialoglycoprotein endopeptidase like 1)
- REV1 (REV1 DNA directed polymerase)
- NSD1 (nuclear receptor binding SET domain protein 1)
- PPP1R13B (protein phosphatase 1 regulatory subunit 13B)
- GBX2 (gastrulation brain homeobox 2)
- DNAAF2 (dynein axonemal assembly factor 2)
- KIF15 (kinesin family member 15)
- POLR1B (RNA polymerase I subunit B)
- FZD4 (frizzled class receptor 4)
- PIEZO1 (piezo type mechanosensitive ion channel component 1 (Er blood group))
- PANK4 (pantothenate kinase 4 (inactive))
- DNMBP (dynamin binding protein)
- GUSBP3 (GUSB pseudogene 3)
- UNC13B (unc-13 homolog B)
- NUBPL (NUBP iron-sulfur cluster assembly factor, mitochondrial)
- PTK7 (protein tyrosine kinase 7 (inactive))
- TBC1D16 (TBC1 domain family member 16)
- LOC100272216
- BCL2L2 (BCL2 like 2)
- ZNF451 (zinc finger protein 451)
- BHLHE40 (basic helix-loop-helix family member e40)
- KLHL9 (kelch like family member 9)
- KLHL12 (kelch like family member 12)
- DENND4B (DENN domain containing 4B)
- ZNF217 (zinc finger protein 217)
- WASF1 (WASP family member 1)
- PALB2 (partner and localizer of BRCA2)
- FZD8 (frizzled class receptor 8)
- NLK (nemo like kinase)
- NEDD4 (NEDD4 E3 ubiquitin protein ligase)
- ANKS1A (ankyrin repeat and sterile alpha motif domain containing 1A)
- WDR76 (WD repeat domain 76)
- PARP16 (poly(ADP-ribose) polymerase family member 16)
- STARD13 (StAR related lipid transfer domain containing 13)
- MRTFB (myocardin related transcription factor B)
- CROCCP2 (CROCC pseudogene 2)
- PRMT7 (protein arginine methyltransferase 7)
- PIP5K1C (phosphatidylinositol-4-phosphate 5-kinase type 1 gamma)
